Growth inhibition of tumor cells in an immunodeficient host in 4T1, SCID BALB/c host
Mus musculus, BioGRID ORCS

Hit genes are significantly enriched upon KO in a tumor sample grown in  a SCID BALB/c (immunocompromised) mice

Cells: 4T1 (Breast Adenocarcinoma Cell Line)
Setup: Implantation to Mouse Model, SCID BALB/c host
Phenotype: tumorigenicity
Library: Mouse druggable genome (Elledge, 2021) (CRISPRn, knockout, Cas9)
Format: in vivo, positive selection
Genes scored: 7253
Analysis: MaGeCK
Hit criterion: Score.4 (FDR) < 0.1
Study: Martin TD (2021), PMID 34529489

Hits (18):
- Traf3 (TNF receptor-associated factor 3): Rank 1
- Plxna1 (plexin A1): Rank 2
- Pten (phosphatase and tensin homolog): Rank 3
- Pawr (pro-apoptotic WT1 regulator): Rank 4
- Taok1 (TAO kinase 1): Rank 5
- Bcr (BCR activator of RhoGEF and GTPase): Rank 6
- Nprl3 (nitrogen permease regulator-like 3): Rank 7
- Men1 (multiple endocrine neoplasia 1): Rank 8
- Nprl2 (NPR2 like, GATOR1 complex subunit): Rank 9
- Rasl11b (RAS-like, family 11, member B): Rank 10
- Kdm6a (lysine (K)-specific demethylase 6A): Rank 11
- Lats2 (large tumor suppressor 2): Rank 12
- Lztr1 (leucine-zipper-like transcriptional regulator, 1): Rank 13
- Rhod (ras homolog family member D): Rank 14
- Ptpre (protein tyrosine phosphatase receptor type E): Rank 15
- Kif5b (kinesin family member 5B): Rank 16
- Pcx (pyruvate carboxylase): Rank 17
- Adcy5 (adenylate cyclase 5): Rank 18
